Organism: Homo sapiens
Source: Harmonizome dataset CM4AI KOLF21J CRISPRi Gene Perturbation Atlas
Set type: gene perturbation
Association: gene-gene perturbation associations by differential expression of gene A following perturbation of gene B
Measurement: gene expression by RNA-seq

Increased expression (332):
MIEF2, TINF2, GYPE, SCRG1, PXK, PNCK, PLCE1, TRIM34, FSIP1, C18orf63, CRB2, NPY5R, MEDAG, FRMPD4, PRSS16, DRD4, INAFM1, RSPH14, SLC15A1, NPY1R, SLC25A14, KCNQ1, NECAB3, MYORG, SH2D5,
TLCD4, PATL2, PORCN, TRIM47, TMEM82, ZNF502, SPATA16, CLIC6, PRELP, RHEBL1, WLS, NBPF26, MICALL1, IQCJ, IQCE, TRMT61A, SLC26A4, ZNF669, MS4A4E, TOMM20L, SCN2A, HGF, CD200R1L, SYDE1, TNK1,
TMEM151B, CASP4, ECEL1, ALOX15, TNFRSF6B, EHD2, SH2D7, SLC15A2, GFI1, TNFAIP3, C16orf89, MNS1, NFKBIL1, ABHD14A, ZSCAN20, ZNF610, SH3RF2, RGPD1, ZNF343, GNG11, LRRIQ1, FBLN7, FBLN5, TGFB3, CDKN2D,
PSMC2, CORT, MGARP, C6orf52, CHGB, EML6, LBP, STAG3, CC2D2B, GPR20, MYCT1, MTERF2, NPIPA1, H4C14, ZNF223, FMO2, SLC2A4, GIPR, RAB34, ZNF442, BAALC, TRPA1, LEKR1, SLC22A1, MLANA,
ATP6V1G2, ASIC1, STARD8, CNNM1, LAT, NPIPB2, IHO1, UBE2L5, ZFTRAF1, MPIG6B, H4C2, LOC112694756, TEPSIN, MINDY4, ELAPOR1, MINDY1, JCAD, PSPN, SAPCD1, OOSP1, NFKBIA, OVOL1, EFHB, CES3, KLHL34,
PLVAP, ZNF853, MBNL3, UNC93A, SOX8, JOSD2, NYAP1, GRHL3, SMN2, PROKR2, WDR83, PTPRN, TNS1-AS1, PLEKHD1, SF3A2, PGF, PRKCD, SUMO4, MSX1, GLYCTK, LRP1B, POLR2J2, TNFRSF18, LCA5, ZBTB16,
IRF9, CLDN5, VWA5B1, GLT6D1, CPM, PCDHGB2, EBF3, KCNK2, SLA2, SYPL1, TUBA8, ZNF546, CEBPA, NCOA5, SVOPL, RGS2, TMEM187, IL12A, VPS9D1, ARMCX3, ARMCX6, ASIP, SLC25A30, ACKR3, ZSCAN4,
TMIGD2, C4orf51, PEBP4, PRSS51, MARS2, SV2C, TPTE2, RANBP3L, LMOD2, VWA3A, P2RX5, PLA1A, SFRP5, ILDR1, SIRPG, CD200R1, LRRC19, IGSF6, MAGEE1, EPHA5, TPPP2, CLRN1, DCLK3, CDHR5, SCML1,
USP18, DNAJC12, C3orf18, JSRP1, WFDC8, KDM8, CD248, NEIL1, CLCA2, BEGAIN, CYGB, ZC2HC1C, MYO16, ITGAL, HELZ2, VWC2L, TEX22, ZNF396, BMP4, EIF4E1B, RHOV, STRC, SNAP91, SIDT1, IKZF1,
CLCN2, GALR3, MYL3, STEAP1, NR4A2, ART3, LEP, LGALS3, DIO1, IL2RB, B3GNT4, UAP1L1, MMAA, CPTP, ANXA9, MSANTD1, ALLC, C10orf95, NPIPA8, CCDC160, SAR1B, GLDN, ADM2, TNS2, HFE,
SOX30, SMPD2, ENO4, APOL1, CDC42EP1, TMEM213, BANF2, GLRX5, ALDH1B1, ME2, RECK, EXT1, DTNB, GMFB, DBR1, KAZN, ZNF10, NSUN4, RNF111, NAGA, RPL7A, ZFTA, RAP2C, CLN5, CEP128,
ELAVL3, TBCB, GPR107, ZCRB1, BLM, PIM2, ST3GAL6, MRAP2, PELI1, PTPRM, SUCLG1, ARHGEF12, AK5, POLD4, TRAPPC6A, BBS7, KIDINS220, ZNF441, IL18BP, SPEF1, BBS10, TSLP, LEAP2, HSPA2, HIF3A,
EIF4E, NAV2, STAG1, MARCKSL1, GTF2A2, ZNRF3, ADI1, TECR, DDX17, CPSF3, GRM5, CNFN, PCF11, NPTX1, GABPB1, NOCT, WDR18, LRP12, FBXL4, RRP1, MTPAP, HSP90AB1, CHCHD4, SNX25, DNAJC9,
PPP1R10, C17orf75, VPS72, AKAP12, PDHB, PGAP1, NUDT4

Decreased expression (137):
DUSP3, ZFP62, XRCC4, STK32B, GAP43, GYS1, TRHDE, DEPTOR, STK10, NAA40, TMEM109, TMEM52, KIAA0232, TARBP2, CPT1C, PELP1, CCDC186, CRAMP1, H4C8, ADAT2, GRID2IP, CNNM2, PPP1R13B, TMCC2, CDKL3,
INTS15, AADAT, ZNG1E, EVC2, DDB2, LUC7L2, PRRG1, TMED9, DHX8, CRYL1, GSTM2, CA12, CD74, TJP3, ACVR1C, FAM131A, CACNB1, TRIM45, SUSD3, MLKL, ATPAF2, MED18, ZNF554, GABBR2, GFRA1,
ZNF578, FIZ1, STPG1, CDKL2, HSH2D, TBC1D9, ARMC2, SLC2A6, PYCR3, IDO2, CUL9, ZNF283, BLACAT1, ANGPT1, PKNOX2, RILP, SYNJ1, AKAP19, ZSWIM1, HASPIN, MARCHF11, NUDT19, CCDC80, STK32A, SGK2,
CSPG5, MGST2, CD177, MTHFSD, IGSF11, DLGAP3, CHMP1A, SPAG1, ADCY6, SCARF2, PROS1, KBTBD8, RASL11B, PLXNA4, NBEAL2, MMP14, MGAT3, WDR36, PATL1, POLN, LSS, ZSWIM7, FOXN3, TMEM68, HECTD2,
HSPBP1, ZFYVE16, RABGAP1, AKAP10, DOCK4, KCNH2, COMMD9, BORA, SYK, SATB2, HMOX1, SYNGR3, RIPK2, NAAA, KHDRBS2, LRWD1, ATAD1, TMED5, FAM221A, GOT2, CNTN1, R3HDM4, PRSS8, IGLON5, LRRC28,
RNF135, CEP76, GLRX, ZNF623, C1orf159, ZDHHC6, FRS2, CFAP36, GNB1L, XPC, TDP2, MRPL13

Gene list: RIOK2
RIO kinase 2.  (NCBI Entrez Gene Database, 55781)
